Gene list: EWSR1 KD human GSE27524 sample 496
Species: Homo sapiens
Database: Enrichr library Gene Perturbations from GEO
Study: GSE27524
Set type: genes differentially expressed after knockdown, knockout, mutation or overexpression of the named gene
Resource: http://www.ncbi.nlm.nih.gov/geo/

Up-regulated or higher (442):
A2M, ABCA4, ABCA8, ABHD4, ACTG2, ACVR1, ADGRG1, ADGRL2, AEBP1, AHNAK2, AHR, AK4, AKAP12, ALCAM, ANGPT1, ANKRD36B, ANOS1, ANXA4, AOPEP, AQP1, AREG, ARHGAP29, ARHGAP44, ARHGEF17, ARMCX1,
ARPC1B, ARSJ, ASL, ATP10D, ATXN1, BACH2, BBOF1, BBOX1, BGN, BHLHE40, BMERB1, BMP1, BMP5, BNC2, BTG1, C14orf132, C2CD2, C4A, CA12, CALHM2, CAMK2N1, CCL2, CCNG2, CCPG1, CD44,
CD59, CD82, CD9, CDC42EP3, CDH13, CDH2, CEMIP, CFI, CHPF2, CHRNA9, CHST15, CHST2, CHST7, CLEC2B, CLIP3, CLU, COL11A1, COL15A1, COL18A1, COL1A1, COL1A2, COL3A1, COL4A1, COL4A2, COL5A1,
COL5A3, COL6A2, COL6A3, COL7A1, COLEC12, CORO2B, CPE, CRABP1, CRABP2, CRELD1, CRISPLD2, CRYAB, CRYBG1, CSGALNACT1, CTSB, CTSF, CTSO, CUL7, CXCL12, CXCL8, CYP1B1, DACT1, DCHS1, DDIT4, DDR1,
DENND2B, DEPP1, DHRS3, DIPK1A, DKK1, DLK1, DPYD, DPYSL3, DSP, EDNRA, EFNA1, EHD2, EHD3, ELN, EMP1, ENC1, ENDOD1, EPAS1, EPS8, ETHE1, F2RL1, FAM110B, FAM114A1, FAP, FAR2,
FBLN5, FBN1, FGL2, FHL1, FILIP1L, FOXC1, FOXO1, FRMD4A, FUT8, FZD7, GAA, GAP43, GAS7, GATA6, GBE1, GBP2, GEM, GFPT2, GLIPR1, GNG11, GPC1, GPRC5A, GPX3, GRN, GSDME,
GSN, GUCY1B1, HEBP2, HEG1, HEY1, HGF, HPCAL1, HRH1, HTRA1, ICAM3, IER3, IFI44L, IFITM1, IGFBP2, IGFBP3, IGFBP5, IGFBP6, IGFBP7, IL13RA2, IL32, IL33, IL4R, IL7R, INPP1, IRF9,
ISG20, ITGA1, ITGA2, ITGA4, ITGA5, ITGA6, ITGAV, ITPR1, ITPRID2, JAM2, JUNB, JUP, KCNMB4, KCNN4, KDELR3, KIAA1549L, KIF5C, KIFAP3, KLF9, L1CAM, LAMA4, LAMA5, LAMB2, LAMB3, LAMC1,
LDLRAD4, LEFTY1, LEFTY2, LGALS3, LHFPL2, LIF, LINC00312, LINC00342, LIPA, LMCD1, LMO2, LOC100506076, LOC730101, LOX, LOXL2, LPL, LRP1, LRP10, LRP4, LRRC15, LRRC17, LRRC32, LTBP1, LTBP2, LTBP3,
LXN, LYPD1, MAGED2, MANBA, MAP3K7CL, MARCHF3, MATN2, MEF2C, MFAP2, MFAP4, MGLL, MGP, MICAL1, MICALL2, MIR22HG, MMP10, MMP2, MMP3, MT2A, MTUS1, MVP, MXD4, MXI1, MYLIP, MYLK,
MYO1E, MYO6, MYOF, NBL1, NDRG1, NEFL, NES, NID1, NID2, NLRP1, NNMT, NPAS2, NPC2, NPTX2, NQO1, NR2F1, NR3C1, NR4A2, NRIP1, NRP1, NT5E, NUAK1, NUPR1, OAS1, OLFML2A,
OLFML2B, OPTN, ORAI3, OSMR, P3H1, P3H2, P3H4, P4HA2, PAMR1, PAPSS2, PCOLCE, PCSK1, PCSK1N, PCTP, PDE4B, PDGFRA, PDGFRL, PDLIM1, PDLIM3, PDZD2, PGM1, PHLDA1, PI3, PID1, PIEZO2,
PIM1, PKNOX2, PLAT, PLAU, PLAUR, PLK2, PLOD2, PLOD3, PLSCR4, PMP22, PNRC1, POLD4, POSTN, PPFIBP1, PPIC, PPP1R3C, PRG4, PRL, PRR16, PRRX1, PRSS23, PTGS2, PTHLH, PTN, PTPRE,
PTPRO, PTX3, PYGL, RAB27A, RAI14, RASL11B, RFTN1, RGS16, RGS17, RGS20, RGS4, RHOBTB1, RHOC, RNASE4, RNASET2, RNF144A, ROBO1, ROR1, RPS6KA2, RPS6KA5, RTN1, S100A10, S100A2, S100A3, S100A4,
SASH1, SAT1, SCARA3, SCRG1, SDC2, SEC14L2, SELENOP, SEMA3A, SEMA3C, SEMA6D, SERPINE1, SERPINF1, SERPING1, SH3BP5, SIGLEC15, SLC12A8, SLC14A1, SLC17A5, SLC22A4, SLC5A3, SMAD3, SNED1, SNX7, SOBP, SORBS2,
SORL1, SOX9, SPARC, SPARCL1, SPATA20, SPHK1, SPOCK1, SPP1, SPRY1, SPRY2, SRPX, STC1, STK32B, STON1, STXBP1, SULF1, SUSD5, SVIL, SYNE3, SYNGR3, SYNPO, SYT11, TACC2, TAGLN, TBC1D19,
TDO2, TENM3, TFAP2B, TFPI, TFPI2, TGFB1I1, TGFBI, TGFBR2, TGFBR3, THBS3, THSD7A, TJP2, TM4SF1, TMEM45A, TMOD1, TNFSF15, TNFSF18, TNFSF4, TNIK, TNS3, TNXA, TP53I3, TPST1, TRAM2, TRIB2,
TRIL, TRIM62, TSC22D1, TSPAN5, UGGT2, UPP1, VCAM1, VCAN, VEGFC, VLDLR, WIPI1, WNT5B, WWTR1, ZBTB38, ZCCHC24, ZFHX4, ZNF365

Down-regulated or lower (158):
AUNIP, TMSB15A, FCGRT, TSPAN8, DLGAP1, BCL11B, PADI2, SLC24A3, PCSK2, CES1, KBTBD11, CPB2, NDST4, CTSV, PLK1, SHISAL1, CEP72, GUSBP15, RNFT2, HOXD13, RBM38, KRT17, RCOR1, NDUFAF4, PEG3,
PECR, CENPN, NKX2-2, CDC25A, CALCB, MGAT4C, TRPM4, NELL2, RAB11FIP1, ZBTB16, PMCH, FDX1, ABHD6, TWNK, GRP, PCDH7, ZNF239, DAPK1, CDH8, NUDT15, GSTM4, FAS, CDC20, PKP1, NPY1R,
GYG2, MYOM2, ARID3B, CHRNA5, DLX5, EPB41, DCLRE1A, EXOSC9, SORD, IL1RAP, PDSS1, PPP1R1A, E2F1, RHOH, RPP25, TEAD4, KMO, RUBCNL, PUS1, AMOTL2, PLS1, SUV39H2, TNNT1, SLC15A2, ADAMTS1,
HOOK1, MARCHF1, SLCO5A1, CNTNAP2, TPSB2, GNA14, POLR3K, NPY, GFRA2, ARC, DLG2, RRP9, PTGER3, ETS2, ARHGAP11A, LYRM1, SSX2B, HSD17B2, SLC7A5, XAGE1B, MRS2, UTP20, NCKAP1L, POU4F1, SLC5A6,
CLSTN2, RNF141, CUTC, TFAM, PKMYT1, CLDN1, FZD1, C9orf40, NDC1, STEAP1, ORC1, TRHDE, MYBL2, NPY5R, CHN2, POU1F1, CDT1, TFEC, CXCR4, PCDH8, CSPG5, CCND1, MCM3AP-AS1, KALRN, OSTM1,
TBC1D5, OIP5, PSAT1, PRPH, RAP1GAP, PENK, FLI1, CXADR, TPSAB1, PPAN, NR0B1, DKK2, UTS2, PRKCB, CDKN3, MNS1, MMACHC, ARHGAP19, IGF1, ZNF124, ZDHHC3, DAB1, LMO3, PPP4R3B, ZIC3,
ADRB3, SKP2, NUDT1, POP1, CER1, ADGRG2, XPO4, CITED2
